Organism: Mus musculus
Source: Enrichr library RNAseq Automatic GEO Signatures Mouse
Set type: genes differentially expressed between conditions of a GEO RNA-seq study

Up-regulated or higher (250):
1700012B09Rik, 4833439L19Rik, 9330132A10Rik, Abhd4, Acadl, Acbd5, Acbd7, Acsbg1, Acss1, Adhfe1, Adipor1, Ak3, Aldh1a1, Aldh1l1, Aldh2, Aldoc, Anapc13, Anxa5, Aqp4, Arpc1b, Arrb1, Asrgl1, Atf5, Atox1, Atp5f1e,
Atp6-ps, AW822252, Axl, BC049352, Bcan, Bcl2l11, Bcl2l2, Bkgd, Ca2, Cadps2, Cbs, Ccnd2, Ccni, Cdh19, Cdk16, Cenpb, Cfap68, Chd3, Chrdl1, Chst2, Cib1, Cibar2, Cimap3, Cnga2, Coro2a,
Cryab, Scp2, Ctnnbip1, Ctso, Daam2, Dbi, Ddah1, Ddr2, Dio2, Dmkn, Dnajb13, Doc2g, Dock10, Efcab10, Eif3f, Ell3, Epas1, Etnppl, Ezr, Fads1, Fads2, Fam107a, Fam149a, Fam81b, Fbxo2,
Fez2, Fgf1, Flot2, Ftl1, Ftl1-ps1, Fyco1, Gbp3, Gfap, Gldc, Gltp, Glud1, Glul, Gm10076, Gm11225, Gm13340, Gm28437, Gm29216, Gm4149, Gnal, Gnb1, Gng13, Gng5, Gpd2, Gpm6b, Gsta4,
Gstm1, H2bc21, Hadh, Id4, Ifit3b, Ift43, Il11ra1, Iqsec3, Itprid2, Jakmip1, Kcnj10, Kcnj16, Kif5a, Kif5b, Lcat, Lrp4, Lrrc58, Lxn, Lyn, Map1a, Mcf2l, Metrn, Mgll, Mlc1, Mllt6,
mt-Atp6, mt-Atp8, mt-Co1, mt-Co2, mt-Co3, mt-Cytb, mt-Nd1, mt-Nd2, mt-Nd3, mt-Nd4, mt-Nd4l, mt-Nd5, mt-Nd6, Mt2, Mt3, Mtrnr2l7, Mtss2, Myh14, Myo5a, Myo6, Nacc2, Nadk2, Ncan, Ndrg2, Nek7,
Nfia, Npffr1, Nqo1, Nrn1l, Nsmf, Ntsr2, Nwd1, Omp, Or10ad1, Paqr8, Pbxip1, Pcx, Pea15a, Pink1, Plaat3, Plekhb1, Plekhg3, Plekhm2, Pon2, Ppfia1, Ppp1r14b, Ppp1r3c, Ppp1r9b, Prdx6, Prex1,
Prex2, Prxl2b, Ptprz1, Pygb, Qki, Rab31, Ramp1, Rap1gap2, Rasl10b, Rassf2, Rbp1, Rd3, Rell2, Rflnb, Rftn2, Rhoq, Rida, Riiad1, Rnf182, Rpl37a, Rplp1, Rps27a-ps3, Rps29, Rsph1, S100a1,
S100a13, S100a16, S100a5, S100b, Scrib, Sdc4, Serpinf1, Sfxn5, Shank1, Slc1a2, Slc25a18, Slc6a11, Slc7a2, Sorbs1, Sox5, Spmip6, Rp2, Stom, Stoml3, Suclg2, Sult1d1, Syndig1l, Taf13, Tbc1d9b, Tmcc2,
Tmem229a, Tmem44, Tmod2, Tnfrsf19, Tns3, Tom1, Trak2, Trim25, Trnp1, Trp53inp2, Tsc22d4, Tshz2, Tst, Tstd1, Uba52rt, Ubxn2a, Ucp2, Unc13c, Vim, Wbp1, Wwtr1, Zc3h7b, Zcchc24, Zfp365, Zfp423

Down-regulated or lower (250):
Abcg1, Abhd13, Adprh, Akr1c18, Alg2, Ano3, Ano4, App, Arg2, Arl6ip5, Arxes1, Atcay, Atl1, Atp1a1, Atp1a3, Atp1b1, Atp2b2, Atp6ap1, Atp6ap2, Atp6v0b, Atp6v0c, Atp6v1b2, Atp6v1h, B3galnt1, B4gat1,
Baiap2, Bdnf, Brinp2, C1galt1c1, Cacna2d1, Cadm3, Calr, Caly, Cars1, Ccdc134, Cckbr, Cct8, Cdh13, Cdipt, Cdkn1a, Cfap418, Chgb, Chrm1, Chrm2, Chst12, Cntnap4, Copb1, Cpne6, Crbn, Crhbp,
Crtac1, Ctsa, Ctsf, Cul2, Cx3cl1, Ddost, Ddx56, Dhrs13, Dlx5, Dusp12, Dusp14, Dync1i1, Eepd1, Egr1, Egr2, Eipr1, Elovl4, Emc4, Epha3, Fam20c, Gabra1, Gabra5, Gabrb3, Gabrd, Gabrg2,
Gad1, Galnt16, Gas6, Gcnt1, Gdpd1, Glrb, Gm13835, Golt1b, Got1, Gpaa1, Gpr85, Gtf2b, Gucy1b1, Hacd3, Hs3st1, Hs3st5, Hs6st2, Hspa2, Hspa5, Hspa8, Icam5, Igsf3, Isoc1, Itfg1, Itm2c,
Jagn1, Jkamp, Kcnf1, Kcng2, Kcns2, Kifap3, Lamp5, Lancl1, Laptm4b, Lgr5, Lgr6, Lrp11, Lrp12, Lrrn3, Lrrtm2, Lzts1, M6pr, Maged1, Map2k1, Matn2, Matr3, Mdh1, Mia3, Mrps27, Mtrex,
Myo3b, Nceh1, Ndfip1, Drg1, Nell1, Nprl2, Nptn, Nrm, Nrsn2, Nsf, Nsg2, Nxph1, P4hb, P4htm, Panx1, Pcdha4, Pcdha6, Pcdhb19, Pcdhb2, Pcdhga2, Pcna, Pcsk1, Pcsk2, Pdia3, Pdia6,
Penk, Pgrmc1, Pja1, Pja2, Pld3, Plppr4, Plrg1, Polr1c, Psmc2, Psmc6, Psmd5, Psmd6, Ptk2b, Ptprn, Ptpro, Ranbp3, Ranbp6, Rasgef1b, Rassf1, Rbfox1, Riok1, Rnf128, Rnmt, Rpn1, Rrp1,
Rtn4, Ruvbl1, Rwdd2a, Sack1d, Scamp1, Scg2, Scg5, Sema3c, Sema3e, Serinc1, Serpini1, Slc1a1, Slc25a14, Slc2a3, Slc32a1, Slc39a10, Slc39a6, Slitrk5, Smc1a, Smu1, Snx14, Spin2c, Spock3, Srpra, Srsf7,
Ssbp2, Stip1, Stmn4, Sun1, Sv2a, Syngr3, Synpr, Syp, Syt1, Syt10, Syt4, Syt5, Tbc1d15, Tcp11l2, Tecr, Th, Tiam2, Tiparp, Tm2d2, Tm2d3, Tm9sf2, Tmeff2, Tmem130, Tmem178, Tmem255a,
Tmem35a, Tmem59l, Tmem68, Tmx2, Tnfaip6, Tor2a, Tra2b, Tram1l1, Trh, Tspyl5, Tuba8, Tubb2a, Tusc3, Uxs1, Vipr2, Vmp1, Vps35, Vps50, Vstm2a, Wasf1, Wdr20, Xbp1, Zcchc12, Zfp27, Zfp994

Gene set: Retrograde Labelling Deep Bulb GSE162655 1
Study: GSE162655
